Organism: Homo sapiens
Source: Enrichr library LINCS L1000 Chem Pert
Set type: genes differentially expressed after treatment with a drug or compound
Resource: https://clue.io/

Up-regulated or higher (48):
- ABCC5 (ATP binding cassette subfamily C member 5)
- ABI2 (abl interactor 2)
- ADH5 (alcohol dehydrogenase 5 (class III), chi polypeptide)
- AFF1 (ALF transcription elongation factor 1)
- APOE (apolipoprotein E)
- BATF (basic leucine zipper ATF-like transcription factor)
- C5 (complement C5)
- CBFA2T2 (CBFA2/RUNX1 partner transcriptional co-repressor 2)
- CBX3 (chromobox 3)
- CDC42EP4 (CDC42 effector protein 4)
- CEP76 (centrosomal protein 76)
- CFAP68 (cilia and flagella associated protein 68)
- COL4A3 (collagen type IV alpha 3 chain)
- COMMD8 (COMM domain containing 8)
- COPS7B (COP9 signalosome subunit 7B)
- COPS8 (COP9 signalosome subunit 8)
- CUL4B (cullin 4B)
- DLGAP4 (DLG associated protein 4)
- DNAJB4 (DnaJ heat shock protein family (Hsp40) member B4)
- DSG2 (desmoglein 2)
- EDA (ectodysplasin A)
- GAPDH (glyceraldehyde-3-phosphate dehydrogenase)
- HDC (histidine decarboxylase)
- HOMER2 (homer scaffold protein 2)
- HUNK (hormonally up-regulated Neu-associated kinase)
- IGHM (immunoglobulin heavy constant mu)
- IQGAP1 (IQ motif containing GTPase activating protein 1)
- ITGA10 (integrin subunit alpha 10)
- ITPR1 (inositol 1,4,5-trisphosphate receptor type 1)
- JMJD7 (jumonji domain containing 7)
- JUN (Jun proto-oncogene, AP-1 transcription factor subunit)
- KBTBD11 (kelch repeat and BTB domain containing 11)
- MLEC (malectin)
- MNAT1 (MNAT1 component of CDK activating kinase)
- NAXD (NAD(P)HX dehydratase)
- NOTCH1 (notch receptor 1)
- NPR2 (natriuretic peptide receptor 2)
- NRP1 (neuropilin 1)
- NRP2 (neuropilin 2)
- NUDT21 (nudix hydrolase 21)
- PLEKHH3 (pleckstrin homology, MyTH4 and FERM domain containing H3)
- PWP1 (PWP1 homolog, endonuclein)
- TAPBPL (TAP binding protein like)
- TAX1BP1 (Tax1 binding protein 1)
- TCF12 (transcription factor 12)
- TCP11L1 (t-complex 11 like 1)
- TCTN3 (tectonic family member 3)
- XPNPEP2 (X-prolyl aminopeptidase 2)

Down-regulated or lower (7):
ACSBG1, ADD3, APBA1, C22orf31, CALU, HMGN2, TERF2IP

Set: CPC006 VCAP 6H-fk506-22.2
